Organism: Homo sapiens
Source: Harmonizome dataset CMAP Signatures of Differentially Expressed Genes for Small Molecules
Set type: small molecule perturbation
Association: gene-small molecule associations by differential expression of gene following small molecule perturbation
Measurement: gene expression by microarray

Increased expression (96):
- PRX (periaxin)
- KCNAB2 (potassium voltage-gated channel subfamily A regulatory beta subunit 2)
- GRIK5 (glutamate ionotropic receptor kainate type subunit 5)
- GLYR1 (glyoxylate reductase 1 homolog)
- SEMA3F (semaphorin 3F)
- MAPK14 (mitogen-activated protein kinase 14)
- LRRC14 (leucine rich repeat containing 14)
- LRRFIP1 (LRR binding FLII interacting protein 1)
- UTS2 (urotensin 2)
- COL6A1 (collagen type VI alpha 1 chain)
- PSG4 (pregnancy specific beta-1-glycoprotein 4)
- ZNF37BP (zinc finger protein 37B, pseudogene)
- RNF19B (ring finger protein 19B)
- PVR (PVR cell adhesion molecule)
- RND1 (Rho family GTPase 1)
- TGM2 (transglutaminase 2)
- CACNA1D (calcium voltage-gated channel subunit alpha1 D)
- GK (glycerol kinase)
- CLBA1 (clathrin binding box of aftiphilin containing 1)
- BORCS6 (BLOC-1 related complex subunit 6)
- PCSK6 (proprotein convertase subtilisin/kexin type 6)
- TBC1D22A (TBC1 domain family member 22A)
- CXCR4 (C-X-C motif chemokine receptor 4)
- COPZ2 (coat protein complex I subunit zeta 2)
- PXN (paxillin)
- PER3 (period circadian regulator 3)
- TK2 (thymidine kinase 2)
- DNMT3A (DNA methyltransferase 3 alpha)
- APOL3 (apolipoprotein L3)
- UTP18 (UTP18 small subunit processome component)
- FAM174B (family with sequence similarity 174 member B)
- MAOA (monoamine oxidase A)
- STK24 (serine/threonine kinase 24)
- TRD (T cell receptor delta locus)
- SCN1B (sodium voltage-gated channel beta subunit 1)
- ZNF862 (zinc finger protein 862)
- TNFRSF25 (TNF receptor superfamily member 25)
- IL1B (interleukin 1 beta)
- BMP6 (bone morphogenetic protein 6)
- PIK3IP1 (phosphoinositide-3-kinase interacting protein 1)
- PQBP1 (polyglutamine binding protein 1)
- TAPBP (TAP binding protein)
- NUP50 (nucleoporin 50)
- IFI27 (interferon alpha inducible protein 27)
- TRAPPC9 (trafficking protein particle complex subunit 9)
- CD52 (CD52 molecule)
- PVT1 (Pvt1 oncogene)
- MET (MET proto-oncogene, receptor tyrosine kinase)
- HLA-DRB1 (major histocompatibility complex, class II, DR beta 1)
- PPP6R2 (protein phosphatase 6 regulatory subunit 2)
- NR6A1 (nuclear receptor subfamily 6 group A member 1)
- TRAK1 (trafficking kinesin protein 1)
- JCAD (junctional cadherin 5 associated)
- VASH2 (vasohibin 2)
- DUSP13B (dual specificity phosphatase 13B)
- URB2 (URB2 ribosome biogenesis homolog)
- STAT5B (signal transducer and activator of transcription 5B)
- FLJ13224 (uncharacterized LOC79857)
- RBP4 (retinol binding protein 4)
- ANGPTL2 (angiopoietin like 2)
- SPRR1B (small proline rich protein 1B)
- AKAP8L (A-kinase anchoring protein 8 like)
- FGF18 (fibroblast growth factor 18)
- PTCRA (pre T cell antigen receptor alpha)
- NR2F6 (nuclear receptor subfamily 2 group F member 6)
- PBOV1 (prostate and breast cancer overexpressed 1)
- A2M (alpha-2-macroglobulin)
- HRK (harakiri, BCL2 interacting protein)
- MAN2A2 (mannosidase alpha class 2A member 2)
- NUDT13 (nudix hydrolase 13)
- RREB1 (ras responsive element binding protein 1)
- TMEM63A (transmembrane protein 63A)
- PSD3 (pleckstrin and Sec7 domain containing 3)
- COX6A2 (cytochrome c oxidase subunit 6A2)
- CDC42EP1 (CDC42 effector protein 1)
- SGSM3 (small G protein signaling modulator 3)
- APOM (apolipoprotein M)
- DOK1 (docking protein 1)
- TUBGCP2 (tubulin gamma complex component 2)
- LIG4 (DNA ligase 4)
- BST2 (bone marrow stromal cell antigen 2)
- CHKB (choline kinase beta)
- RASAL2 (RAS protein activator like 2)
- APOE (apolipoprotein E)
- PER1 (period circadian regulator 1)
- DUSP6 (dual specificity phosphatase 6)
- TMPRSS2 (transmembrane serine protease 2)
- MLX (MAX dimerization protein MLX)
- JAG1 (jagged canonical Notch ligand 1)
- NPTX1 (neuronal pentraxin 1)
- MPP2 (MAGUK p55 scaffold protein 2)
- GUK1 (guanylate kinase 1)
- RASSF1 (Ras association domain family member 1)
- BAZ1B (bromodomain adjacent to zinc finger domain 1B)
- CHRNE (cholinergic receptor nicotinic epsilon subunit)
- SIRT5 (sirtuin 5)

Decreased expression (98):
ABCA7, ADGRG2, ANKRD26, APPL1, ARC, ARHGDIB, ARHGEF26, ARRB1, B3GNT3, BAP1, BMP4, C14orf93, C22orf46P, CCDC134, CD79B, CORT, CRY2, CTAGE9, CYP20A1, DMTF1, DSCAM, DYNC2H1, ELOVL4, F2R, FBRS,
FER, FLCN, FLRT3, FPGS, FSTL3, GPR27, GRB7, H2AC15, HDAC7, HOXC8, KAT2B, KDM8, KLHL21, LGALS4, LOC202181, MAGEF1, MAPKBP1, MED9, MICAL1, MTERF4, MTNAP1, MVP, MXD3, NACA2, NKAIN1,
NNAT, NUBPL, PCDH12, PCDHB3, PCDHGB5, PIGL, PIM1, PIM2, PLA2G4C, PLD2, PLEKHA6, PLXNA3, POMT2, PPP4R3B, QPCTL, RCN1, RFXAP, RGS2, RHPN1-AS1, RNF126P1, RTL10, SDC3, SEC61A2, SLC38A12, SLC4A8,
SLC68A1, SLC6A14, SMR3A, SP1, SPRR2B, STIM1, SYMPK, TGFB1I1, TICAM1, TNFSF9, TOP6BL, TRAPPC14, TRIM5, TSPAN5, TUBA3C, VASH1, VN1R1, VPS54, WDR91, ZDHHC11, ZNF329, ZNF516, ZNF701

Set: sulfaquinoxaline-6788
